Organism: Homo sapiens
Source: Enrichr library LINCS L1000 Chem Pert
Set type: genes differentially expressed after treatment with a drug or compound
Resource: https://clue.io/

Up-regulated or higher (46):
ADCK2, ATF2, ATN1, ATP2B3, ATXN2L, BAIAP2, BAP1, BNIP3L, CACNA1I, CALU, CNDP2, CRK, DDB1, DDB2, DNAH6, DPM3, DTNA, GAPDH, H2BC8, HAVCR1, HTR3A, IFT74, IMPG1, ITCH, ITM2B,
KCNJ12, KERA, KIF18B, KIF22, MRFAP1L1, MYC, NOX4, NRP1, NUBP2, PLPBP, POLR1C, PRDM2, PRNP, RAD50, SEC63, ST6GALNAC2, TAF7L, TM4SF1, TMEM106C, WFS1, ZNF646

Down-regulated or lower (104):
ABCG1, ABL1, ABRAXAS2, ADRB2, AFF1, ALDH18A1, AMIGO2, AMMECR1, AMZ2, AP1S1, APBB2, APC2, APOC4, ARHGAP25, ARHGAP28, ARID5A, ARMH3, ASB4, ASGR2, ATP6V0C, ATP9A, BAD, BAIAP3, BATF, BCAR3,
BCR, BFAR, BLCAP, BUB1, C14orf93, C19orf53, C2CD2, CA12, CACNB1, CALM1, CALR, CAPNS1, CAPRIN1, CCDC40, CCL18, CD7, CDK6, CDKL5, CENPC, CENPE, CEP85, CFAP45, CFLAR, CGREF1, CHRNG,
CMPK1, COBLL1, CPNE3, CPNE6, CR2, CYP1A1, DCPS, DENR, DNAJC9, DSG2, DUSP4, EID1, ELAVL4, EPAS1, EPS8L2, ESRRA, FAM131B, FPR2, HDC, HHLA1, HPCAL4, IARS2, IFNA2, IGFBP1, IKBKB,
LGI1, LOC100287387, MAPK9, MFNG, MFSD1, MNAT1, MSH6, MYL9, NALF2, NPRL2, NRSN2, NRTN, NUS1P3, PAK4, QTMAN, RECK, RRP8, SPINK2, SPP1, STAT1, TIMM17B, VCAN, YJU2, ZNF783, ZNF787,
ZNF79, ZNHIT2, ZNHIT3, ZNHIT6

Gene list: CPC018 ASC 24H-sib 1893-10.0
